# Bretazenil

Organism: Homo sapiens
Source: Enrichr library LINCS L1000 Chem Pert Consensus Sigs
Set type: genes differentially expressed after treatment with a drug or compound
Resource: https://maayanlab.cloud/sigcom-lincs/#/Download

Up-regulated or higher (245):
SFXN1, CPVL, TOX, PLAT, IL17RB, FMO2, PRPF4, TMEM164, RGS4, NDUFB1, DAXX, IGFBP5, FABP1, GINS1, RELN, ADH5, ACTA2, CAST, SKAP2, DMAC2L, MS4A1, SORL1, CX3CR1, PNMA2, ARHGAP26,
PMP2, CLEC11A, MAP4K4, NPIPB3, WFS1, MT1F, C9, SMC1A, C4BPB, CYP4B1, MRPS16, UCP2, PDE3B, C3, LAMP5, IGFBP4, APOC1, UQCRH, MAP2K6, CHEK1, TRIM29, ADD3, ITM2C, HOXC6, MAGT1,
AGT, CRABP1, PCNA, SERPINA3, HSDL2, CBR3, HSD11B1, HS3ST1, PDIA6, CCNG1, HSBP1, PTGDS, PECR, LY86, VAT1, TBX3, SORD, PLLP, NSG1, DLD, ZNF264, KRT5, SPINK4, BEX1, TUBB2B,
MTTP, MPC1, SMAGP, FGB, LGALS3BP, EHD3, TYROBP, ENC1, RAB29, SERPINB5, S100P, DPYSL3, ZNF652, ABHD6, TMEM50B, PAH, GPM6B, TFF1, OSBPL8, TMT1A, ANXA6, NEBL, SERPINA1, APOA1, CCL21,
LSM5, CXCL6, THAP11, BPHL, DOK5, PHLDA1, BEX3, ABAT, NPY1R, CST3, ENPP1, SELENOP, MREG, FABP7, IGFBP2, TENT5A, GPR137B, SERPINE2, PPIF, MRPS33, GSTA1, FERMT1, CDC20, BCAS1, GPX2,
COX7C, LAMP3, ACAT2, FOXG1, COLEC11, CYP1A2, CH25H, LY6D, ACYP2, NR2F1, NKX2-2, HAMP, MYLK, AOC1, KRT15, MX2, CXCL14, FABP5, TM7SF3, CES1, MGP, GALNT6, CDH11, NTRK2, TF,
APOM, PIGP, NDRG1, PLEKHB1, CCNF, SLC2A3, PITX1, HBB, IKBKE, MUC5AC, FAM162A, SYT1, HSPA1A, CXCL12, CCL19, PLK1, TPBG, DENND1B, CALML3, PPFIBP1, NR2F2, LONP2, C7, HSPA8, HEY1,
MAMLD1, KRT13, TLR4, KHDRBS3, TCN1, PGK1, ALCAM, OPHN1, HPD, BBOX1, RBP1, APOC2, CNIH3, MARCKS, HGF, DIO1, FGF1, PTDSS1, PRR7, LYN, AK4, ABCC5, SPRR3, GLYAT, MARCKSL1,
F2RL1, ARPC3, STEAP1, NFATC3, THYN1, PRKD3, LAPTM5, PEG3, FCGBP, A2M, SOBP, HACD3, RHCG, MATN2, GOLT1B, SRPX, GTPBP8, TNIP1, HOMER1, FAM169A, PKIA, ASPA, MAGED2, LPXN, EXOC5,
ABHD2, CTSC, NIT2, SGK1, ZC3HAV1, RAB21, MAOB, PDLIM3, F12, AQP3, PLP1, ITGB1BP1, CFI, S100B, TFF3, ZNF274, PTN, STAR, CDH2, ASCL1

Down-regulated or lower (243):
DMXL2, SH3BP4, HDHD5, SLC35F2, ANXA3, REG1A, RAPGEF2, ACSL1, SLC6A8, ADGRE5, NVL, IFT57, SOCS2, SERPING1, LPAR6, ATF4, SLC3A2, FCER1A, JUNB, IDO1, CD40, ZEB1, TNFRSF17, MICAL2, NXN,
DGKZ, DEPTOR, NCKAP1, MCOLN1, RPS4Y1, ANKRD10, SUB1, VGLL3, PPOX, EGR1, GNG11, COL3A1, PER3, ACTB, CCDC86, TGFB1, AHNAK2, ORC1, ADM, YME1L1, POSTN, DPP4, CDK2AP1, CAV2, RXRA,
RERE, TNFSF10, KIF20A, P4HTM, SEMA3F, NFIC, MFAP5, EHD2, CTSZ, DCLK1, TPD52L2, PROM1, CD38, RGCC, E2F2, CITED2, NAA16, SFN, GCG, GMPR, PIP5K1B, SQOR, CSF2RB, PLXNB2, PGRMC2,
SERTAD2, KANK2, RND3, DGCR2, VPS37C, SERPINB2, ADIPOR2, SNAP25, FKBP4, GNA11, EDRF1, FTH1, KCNK3, MYOF, TRIB3, TMED3, GIMAP6, PAEP, PALMD, MEST, CDH13, ALDH1A1, MTCL1, EMX2, PFKM,
CDC34, PIK3CA, TUFT1, KCNS3, TMEM147, SUN1, SLC38A10, CCNB2, AKAP8L, PHLDA2, SLC25A14, GBP2, GULP1, DEGS1, QPCT, IARS2, CHAC1, TBL2, CAV1, PDE4DIP, MET, NID2, PLD3, LONP1, ID1,
CXCL11, MAPK6, SLC7A5, TSPAN4, ASS1, RBPMS, MNS1, SLC16A1, KDM5D, LSR, ACADVL, RAB11FIP2, PLEKHM1, GPER1, GCLC, SEMA3C, TNFRSF21, HOOK2, CXCL10, GATA2, DUSP5, ARHGAP29, PIEZO1, EIF1AY, IFT122,
FHL1, ARL4A, PMM2, EREG, CFB, PDGFC, ADAM9, RAB8A, USP3, CDCP1, XRCC6, CHST15, FBLN1, MUC1, MLLT11, LUC7L3, TUBA4A, DIPK1A, GREM2, KANK1, CHGA, CYP1B1, EIF3B, VGLL4, TPSAB1,
PLK2, PRKAG2, SIGLEC1, CPM, JCHAIN, PPP1R3C, CCL8, LTF, ARNT2, ASNS, APOBEC3B, HPN, DAPK1, LDOC1, PLPPR4, CASP10, MICALL1, GALNT14, ACTC1, RCBTB2, WASHC4, CHST2, ANGPTL2, GPC4, TPM2,
PLXND1, MGLL, COL15A1, YWHAH, MCTP1, LOXL2, CRIM1, MEIS2, PPP1R15A, APLP2, CST6, CPB1, PMP22, AXL, STAP2, NFKBIB, ABCG2, COL5A2, TIE1, NRIP1, HMGCS1, TNFRSF12A, NUPR1, CXCL9, PGC,
SGMS1, RRP12, FAM117A, FKBP11, TGM2, G6PD, ISCA1, KRT19, MLLT3, HDAC9, SMAD1, PHYH, MRPS2, CTBP2, SLAMF7, MPP1, GSE1, PRUNE2
